# SURF2

Organism: Homo sapiens
Source: CM4AI KOLF21J CRISPRi Gene Perturbation Atlas, Harmonizome

Up-regulated genes (255):
PDCD1, HMGB3, CD48, PROZ, UBE2L5, HSPB6, STYK1, CLHC1, SAA4, GPR21, TM4SF1, DEFB131B, TRIM77, BHLHA9, LGR6, CCDC82, LY6G6C, ID4, TTR, NPFFR1, DCAF8L2, PRKCQ, PA2G4, ADGB, TMEM272,
SMARCAD1, CSAG2, MPO, UCP3, PCDHGA9, C11orf52, EFCAB3, ARL1, FXN, TCERG1L, LHX6, TGM4, ASTL, PLA2G6, H3-7, LRRC55, PYGO1, C7, RIN1, STOML3, SEL1L2, SHROOM3, SPHK1, LCP2, SCN4B,
PRKAR1B, FAM221B, FAM90A1, AAGAB, TIMM8B, DUXB, PGLYRP1, KCNA7, ITGA8, B3GNT6, TMEM184A, PPP2R1A, RAB27B, SLC25A6, ZNF441, TUBA3D, NHERF1, RPF2, LRRC10B, SST, MESP1, DNAJC11, RPL22, SLC52A1, OR52N2,
TIGD3, CD38, NPAS4, NT5DC2, ANAPC13, PSMB5, SLC22A6, FOXD1, GOLGA8N, DMRTC1, ARHGEF33, MIF4GD, NUTM2D, PABPC1L2A, CYP2E1, PNMA8B, MYH13, DLK1, TCEA2, CXorf58, SERTAD2, MZT1, LIF, PTN, CYP4A22,
CLXN, HPS5, CLIP2, SPDYE6, NCKAP1L, ERAS, TEX48, PCDHGB2, MGAT4B, IP6K3, IRAG2, ERGIC1, PRSS33, LRRC71, GZMM, APOL6, FOXI2, CIROZ, OXSM, PTH2, PCDHB9, MMADHC, CEACAM16, KLHDC1, PCGF3,
OOSP3, NIM1K, PSD4, CLCNKB, NPAP1, RAVER1, PCDHA4, SOX1, TMPRSS3, RGR, GDF9, COMMD6, ENTPD2, KCNIP3, SLC22A8, PHKG1, NAGK, CD6, ANO3, YAE1, SPTAN1, TREX2, ZNF831, C5orf58, LYSMD1,
PRDX5, ALDH5A1, VWA3B, KCNQ5, GSTP1, DEFB134, CACNG3, GPR62, ANKRD2, BTN3A3, ZNF98, RUMY3, HS1BP3, FAM9B, COL17A1, RPE65, C11orf87, NICN1, OTOP2, FOXA2, OR2AJ1, CCDC74B, CHAC2, MAP3K19, HRH1,
ALX1, DRICH1, CCDC8, LYRM4, SLC25A41, LY6H, SLC38A3, SLC39A1, CELF3, GGACT, UFSP1, RHCG, AKAP3, PRR4, SLC46A2, IL17RE, OR2A14, MAFF, PTGS1, GRAP, H3C14, CCNB3, SORBS2, CAPN13, PGAP4,
ZNF816, PTGES2, ARHGAP20, SRC, PEX2, CD22, ETNPPL, RGS4, STAP1, FGFBP1, SEPTIN9, NTN5, CBLN3, ADSS1, ATP10B, RGPD1, CRTAM, RPL37A, SENP8, PON1, TJP1, RBM20, FMR1NB, ALDH3A1, RELN,
NXF1, LUC7L3, RRH, RAB9A, SAXO3, TRIM3, SHISA7, DBH, HUS1B, NPIPB9, FGF9, MMP10, ARMC5, MISFA, ARK2N, RYR1, CAP1, BCO1, HVCN1, SLC11A1, C12orf56, GMEB2, UTS2, HMGN5, SLC25A5,
PLA2G5, ESM1, NLRP14, NDUFB11, NXPE1
